# CPC004 HCC515 24H-methyl 2,5-dihydroxycinnamate-10.0

Organism: Homo sapiens
Source: Enrichr library LINCS L1000 Chem Pert
Set type: genes differentially expressed after treatment with a drug or compound
Resource: https://clue.io/

Up-regulated or higher (73):
- C1orf54 (chromosome 1 open reading frame 54)
- CD8B (CD8 subunit beta)
- ITGB3 (integrin subunit beta 3)
- POLD4 (DNA polymerase delta 4, accessory subunit)
- COL1A1 (collagen type I alpha 1 chain)
- GP2 (glycoprotein 2)
- CREB1 (cAMP responsive element binding protein 1)
- CIB2 (calcium and integrin binding family member 2)
- OXCT1 (3-oxoacid CoA-transferase 1)
- SMC1A (structural maintenance of chromosomes 1A)
- INVS (inversin)
- ITGB5 (integrin subunit beta 5)
- HLTF (helicase like transcription factor)
- CD81 (CD81 molecule)
- CLN3 (CLN3 lysosomal/endosomal transmembrane protein, battenin)
- RAC2 (Rac family small GTPase 2)
- NOP14-AS1 (NOP14 antisense RNA 1)
- ACAA2 (acetyl-CoA acyltransferase 2)
- LYRM1 (LYR motif containing 1)
- CLN8 (CLN8 transmembrane ER and ERGIC protein)
- ANKRD12 (ankyrin repeat domain 12)
- FAM149B1 (family with sequence similarity 149 member B1)
- BAHCC1 (BAH domain and coiled-coil containing 1)
- GFI1B (growth factor independent 1B transcriptional repressor)
- BAZ2A (bromodomain adjacent to zinc finger domain 2A)
- BUB1B (BUB1 mitotic checkpoint serine/threonine kinase B)
- ANKRA2 (ankyrin repeat family A member 2)
- PTK2B (protein tyrosine kinase 2 beta)
- GHITM (growth hormone inducible transmembrane protein)
- TFDP1 (transcription factor Dp-1)
- APEH (acylaminoacyl-peptide hydrolase)
- TMEM258 (transmembrane protein 258)
- DYNC1LI1 (dynein cytoplasmic 1 light intermediate chain 1)
- HEBP1 (heme binding protein 1)
- ASMT (acetylserotonin O-methyltransferase)
- HEG1 (heart development protein with EGF like domains 1)
- ANKRD27 (ankyrin repeat domain 27)
- HLF (HLF transcription factor, PAR bZIP family member)
- CEP97 (centrosomal protein 97)
- BGN (biglycan)
- COL6A3 (collagen type VI alpha 3 chain)
- EP300 (EP300 lysine acetyltransferase)
- TBC1D1 (TBC1 domain family member 1)
- SGF29 (SAGA complex associated factor 29)
- HROB (homologous recombination factor with OB-fold)
- CASKIN2 (CASK interacting protein 2)
- SYNGR3 (synaptogyrin 3)
- ALOX5AP (arachidonate 5-lipoxygenase activating protein)
- ARHGEF40 (Rho guanine nucleotide exchange factor 40)
- DICER1 (dicer 1, ribonuclease III)
- CLDN7 (claudin 7)
- RPN1 (ribophorin I)
- CHST3 (carbohydrate sulfotransferase 3)
- BRWD1 (bromodomain and WD repeat domain containing 1)
- HSPA13 (heat shock protein family A (Hsp70) member 13)
- COPZ1 (coat protein complex I subunit zeta 1)
- ZNF395 (zinc finger protein 395)
- ALDOB (aldolase, fructose-bisphosphate B)
- PHGDH (phosphoglycerate dehydrogenase)
- RNF34 (ring finger protein 34)
- ADAM17 (ADAM metallopeptidase domain 17)
- B3GALT1 (beta-1,3-galactosyltransferase 1)
- ASB1 (ankyrin repeat and SOCS box containing 1)
- AMZ2 (archaelysin family metallopeptidase 2)
- PMM2 (phosphomannomutase 2)
- SH3BP5 (SH3 domain binding protein 5)
- CCL18 (C-C motif chemokine ligand 18)
- BIN1 (bridging integrator 1)
- BNC2 (basonuclin zinc finger protein 2)
- IL12A (interleukin 12A)
- GPAA1 (glycosylphosphatidylinositol anchor attachment 1)
- PROS1 (protein S)
- DCUN1D4 (defective in cullin neddylation 1 domain containing 4)

Down-regulated or lower (93):
ABI2, ADAMTS8, ADH5, AKT1, AKTIP, ALDH6A1, ANAPC5, ANGEL2, ANO10, APOA1, APOOL, APRT, ARID5B, ATF4, BCL6, BEX4, BRD3OS, BZW1, CALCRL, CALU, CARHSP1, CDKN2D, CNOT3, CNOT4, CNOT8,
COCH, COPS8, CUL9, CYP2A7P1, DDAH1, DPT, DPYSL4, DUSP7, EHD2, EIF3M, FLJ42627, FZD2, GALR1, GLRX, GNAT1, GPD2, GRN, GSTZ1, GTF2E2, GTF2H2B, GUF1, HAVCR1, HBS1L, HNRNPL, HUNK,
HUS1, IFI44L, IGF2BP2, IL16, IL27RA, IPPK, JMJD7, KCNK5, KIAA0894, KIF17, KLHL20, KLHL27, KRT8P12, MPP3, NPR2, NR0B1, NR2E3, ODAD2, P4HA2, PATJ, PDE4DIP, PDGFRL, PGM1, PHC1, PLA2G2E,
PPIA, PPP1R15A, PRKCI, PRR5, PVR, RGS9, RRN3, RTN3, SHTN1, SIRT3, SNHG20, TDRD3, TOX4, YIPF1, ZC3H7B, ZKSCAN4, ZNF10, ZNF132
